Organism: Homo sapiens
Source: Enrichr library LINCS L1000 Chem Pert
Set type: genes differentially expressed after treatment with a drug or compound
Resource: https://clue.io/

Up-regulated or higher (32):
ACKR3, ATP1B1, CPE, CXCL14, DDIT4, FOLR1, HBB, HLA-DQA1, HOPX, ID2, IDH2, IGHM, IGKV1-5, IGKV3-20, IGKV4-1, IGL, IGLJ3, IGLV2-23, IGLV3-19, ITM2A, JCHAIN, MARCKS, PIP5K1B, PPBP, PPOX,
PTP4A3, RARRES2, RGS1, SEL1L3, STAB1, TSPAN13, TUBB2A

Down-regulated or lower (37):
NETO2 CCL2 THBS1 RGS4 JUN EREG STX1A SOX9 PHLDA1 CHIC2 STC1 PHLDA2 SYPL1 DUSP6 ACTN1 PDGFRA HOXC6 PLCB1 SPRY2 ASPH CCND1 TCN1 ALDH1A3 PRR16 TLR4
TGFBR2 EMP1 MGP COL13A1 PLAT DKK1 PLAU PTGS2 SULF1 FOSL1 NQO1 MYC

Gene list: LJP005 HS578T 3H-PD-0325901-0.37
